# ZNF630

Organism: Homo sapiens
Source: CM4AI KOLF21J CRISPRi Gene Perturbation Atlas, Harmonizome

Up-regulated genes (236):
ACOT12, ACVRL1, ADAM11, ADAM21, ADCY6, ADH6, ADORA3, ADRB2, AGFG1, ALDH3A2, ANKRD30A, ANKS4B, ANXA10, AOC3, APOBEC3H, APOC4, APOL1, AQP4, ARB2A, ASB15, AVPR1A, BMP2, BMP3, BSX, C12orf43,
C20orf144, C22orf31, CABIN1, CACNG3, CCDC38, CCDC9B, CCL17, CCNO, CD274, CD28, CD79A, CDKN2B, CEACAM20, CELF3, CH25H, CHRND, CIMIP2B, CLEC4G, CLNK, CNGB1, COL20A1, COX6A2, CS, DCAF16, DEFB118,
DGAT2L6, DMTN, DNAJB13, DPRX, DRC1, DYNAP, DYNLT2B, EBF2, ERICH3, FAM81B, FBXO39, FBXO40, FERMT3, FETUB, FGD2, FGFBP1, FGFBP2, FIMP1, FITM1, FMOD, GABRA6, GAD1, GALNT8, GBX2, GCKR,
GFAP, GGN, GJA9, GOLGA6B, GOLGA7B, GOLGA8T, GPATCH4, GPD1, GPR21, GPR50, GPR61, GPS2, GRB7, GREM1, GRXCR2, H1-6, HECA, HLA-DQB2, HMBOX1, HOPX, HTRA4, ICAM2, IFNK, IGFBP5, IQCN,
KCNC2, KCNE2, KCNJ5, KCNK3, LIG3, LOC124905976, LONRF2, LRRC73, LY6G6C, LY6H, MAGEB17, MAJIN, MAMDC4, MAP2K1, MAP3K9, MCM10, MINK1, MORC1, MT1A, MUC17, MUC6, MYH6, MYL5, MYO1G, NLRX1,
NPIPB8, NSG2, NSUN2, NTRK1, NUTM2F, NXPE1, OIT3, OPRM1, OR10A4, OR13G1, OR14A2, OR2A12, OR2A25, OR52A5, OXGR1, PAX5, PAX6, PDGFD, PDILT, PEX5, PGA5, PHYHIPL, PKP1, PLA2G1B, PLA2G5,
PLAAT4, PLPPR5, PMP2, PPP1R13B, PRB4, PRDM13, PREPL, PROX2, PRR4, PRRC2B, RAD23B, RAD51AP2, REELD1, REXO4, RGS21, RNF2, RSPH4A, RWDD2B, RYK, SCEL, SDR16C5, SEC14L5, SEC61A2, SERINC4, SFTA2,
SGCA, SLC18A3, SLC22A8, SLC23A3, SLC28A3, SLC30A2, SLC30A4, SLC38A8, SLC46A1, SLC5A7, SLC6A20, SLCO2B1, SLFN12L, SLURP2, SMIM10L2A, SOCS4, SOFU1, SPAG8, SPMIP7, ST18, SYCP2, SYTL4, TAF1L, TAT, TBC1D24,
TBC1D9B, TCF4, TDRD9, TGFBR3, TGM6, TIGIT, TM4SF19, TMEM271, TMEM40, TMIGD2, TMOD4, TNFRSF13B, TPTE, TRADD, TRAF3IP3, TRIM73, TRMT2A, TRPM8, TSGA13, TSHR, TSSK1B, TTC17, TWSG1, TYRP1, UBE2U,
UGT1A10, UPK3A, WASF1, WDR87, ZC2HC1A, ZFP57, ZFP92, ZFPL1, ZNF503, ZNF541, ZSCAN5B
